Organism: Homo sapiens
Source: Enrichr library LINCS L1000 Chem Pert Consensus Sigs
Set type: genes differentially expressed after treatment with a drug or compound
Resource: https://maayanlab.cloud/sigcom-lincs/#/Download

Up-regulated or higher (247):
TGM1, HAS2, SKAP2, ACAT2, NAA15, TFF3, SERPINB4, SPINK1, DSG1, RECQL, C7, PAFAH1B1, BNC2, PBK, WWTR1, STUB1, ENOPH1, MSMO1, YEATS4, GATC, BEX3, GTPBP8, ALDH3B2, RIOX2, SLIT2,
IRX5, MRTO4, BEX1, PKIA, SPRY2, TGFB2, ANGPT2, DSC1, TGFB3, RAB38, SDHAF3, AP1S1, BCHE, SPART, CSTA, DNAJC9, ARMCX2, PLS3, ANXA6, LSM5, RGCC, UBE2N, SNX7, EREG, DNMT3A,
SELE, TOX3, NETO2, SGCE, ASCL1, COL4A3, ADGRF5, MCAM, ARHGAP29, FAH, CRYBG3, IVL, INSM1, CNN3, NXT1, CRYBG1, IFT57, SPC25, DUOX1, LCE2B, LOX, THBD, CCNA2, CYCS, ADGRL4,
ABCE1, AURKB, CTSC, ABCD3, FLG, ADGRL2, BARD1, SPTSSA, GJA1, BHMT, CA12, NFATC3, MLANA, RBM3, SQLE, CXCL9, SPARCL1, COXFA4L2, SERPINB3, FLRT3, LPXN, SRPX, PCOLCE2, HPRT1, SLITRK5,
CALML3, ARMCX1, EIF1AX, FABP4, PGF, ANK2, CA9, GNAI3, ZBTB1, RAP2A, TFAM, EDNRA, HDGFL3, MGP, GTF2I, NOLC1, BBOX1, MRPL3, TOP2A, LRRC40, ELANE, CALD1, CST7, PLPP3, IARS2,
DDX39A, TYR, MAD2L1, GPX3, TSPAN12, RGS5, UBE2G2, EGLN3, MREG, NES, NREP, POSTN, PTX3, NUBPL, TMEM45A, KCTD12, PFN2, THBS1, EIF4E, PAK1IP1, GBP1, LY6D, PGK1, CBX1, SFRP1,
TMEM168, EXOC5, LRRC17, PDZK1, STC1, PSRC1, NIP7, CTSG, PEG10, PLK1, PLVAP, EDNRB, CRCT1, SRM, SPRR1A, HILPDA, GPM6B, MARCKS, BRIP1, TYRP1, CD36, CSRP2, SLC39A6, LYPLA1, TTC39A,
CPE, CETN3, KRT1, G0S2, AIMP1, PCYOX1, CYB5A, CYP4B1, SLC6A15, SRSF1, PYCARD, CXCL14, OGN, LRP2, TM7SF3, PRTN3, ITPR1, EHD4, CD93, FABP7, GSTM3, PLOD2, AZU1, ZC2HC1A, PTN,
LMAN1, LGALS2, DBF4, ENC1, FBXO5, CALCA, TUBB6, ALOX5AP, ACTL6A, GGCT, PPAT, DYNC1LI2, LRRN3, DCXR, TUBB2B, ICAM3, FLT1, NRP1, POLG2, COPS8, KPNA2, NEBL, SDC2, PAICS, FERMT1,
CXCL13, CCDC86, FABP5, FHOD3, SPINK5, ESM1, FGFBP1, ALDOA, BDH1, COL3A1, SMARCA1, MATN2, SHCBP1, HPGD, SUPV3L1, AK4, ACTA2, PVALB, CRABP2, PMEL, PPP1R3C, CREB1

Down-regulated or lower (248):
LMO2, FCGR3B, HMGA1, TGFBI, KRT18, TMEM158, IFI30, CFB, KIAA0513, HSPA1A, TFPI, GABARAPL1, ELF3, IPO13, ACP2, DNAJC6, TALDO1, PMEPA1, SAT1, HLA-B, RALGDS, SERINC3, SLC48A1, COL11A1, SMOX,
FCGR2A, ZNF281, SLC30A1, CYBB, SPINK2, TSPAN7, IFIT1, HERPUD1, SORBS2, TGM2, SERPINA5, GPRC5A, ABHD3, EPHX1, AKR1C3, EIF4B, ABCC1, GLRX, CEP57, MMP7, CD14, HECA, CHN2, AQP3, KCNN4,
BASP1, IGFBP6, ST6GAL1, TLE4, LSR, DEPP1, SLC35F2, CD55, EML3, PARP12, PINK1, AMIGO2, MS4A4A, RBM34, IL13RA1, CDKN1A, SGK1, BLVRB, QPCT, DNAJA3, FN1, WNT5A, ATF4, SMARCA2, MARF1,
MVP, SERPING1, WDTC1, TM4SF4, TIPARP, FOSB, SLPI, GRB7, SPOCK1, IRF9, IFI27, SLC3A2, CDC34, TKT, TPD52L1, S100P, AQP9, HTATIP2, ZNF586, AADAC, RAI14, FOXO4, ECM1, HBB, DMBT1,
DOCK4, FOXF2, HSD17B6, PBXIP1, C5AR1, TMEM59, ISG15, MAN1C1, ALDH1A1, DLX2, SIDT2, ATF3, PRKCZ, TNFAIP2, SIGLEC1, JUND, ADM, THOC2, GADD45B, TAPBP, MSLN, PENK, TST, RETREG3, LY6E,
HSPA8, STOM, SEZ6L2, BST2, ATP9A, CLDN10, TSC22D1, YPEL5, SCGB2A1, C3, LEF1, CSGALNACT1, TPD52L2, ABHD4, TRANK1, CD163, PGAP3, S100A8, PLD3, EFNA1, GRIA2, SULT1A1, PALM, PSAP, FTH1,
HSPH1, CSF3R, CDKN1C, MN1, CEBPB, RSAD2, DST, SEL1L3, SLC1A1, PDGFC, MFGE8, MT1M, LGR5, GABRP, KRT7, PDE4A, GLUL, CEMIP, CCL18, TNFSF10, CDIPT, R3HDM4, TXNRD1, ITPR3, IFIT3,
ACADVL, KLHL24, GCC2, FPR1, PTCH1, CYP1B1, ADGRE2, F13A1, GMPR, SLC22A4, PLPP2, ADA, RNF130, FAM171A1, DRAM1, FAXDC2, ISG20, FGF13, DNAJB2, ITM2C, NUCB1, GNAS, SYBU, DAPK1, HSPA6,
INHBA, MPP1, DDIT3, CPS1, MCOLN1, PLXNB2, ANXA1, TLR4, NT5E, TPP1, IFI6, CTSB, OAS2, WDR45, NRGN, SERPINA1, FGFR2, CHST15, LAMC2, LDLRAP1, BIK, SECTM1, LTBP3, COLEC12, EIF5B,
ARID5B, TUT7, TM9SF3, FUCA1, IFITM1, IRS2, CRISPLD2, GRN, TRIM2, COBL, ACOT13, CDK19, HDAC5, ZSCAN18, ANPEP, FXYD5, MX1, PERP, HMOX1, CPM, PPP1R15A, RAMP1, MMP11

Set: Myricetin
